NR5A2
Homo sapiens, Harmonizome dataset CM4AI KOLF21J CRISPRi Gene Perturbation Atlas

nuclear receptor subfamily 5, group A, member 2.  (NCBI Entrez Gene Database, 2494)

Set type: gene perturbation
Association: gene-gene perturbation associations by differential expression of gene A following perturbation of gene B
Measurement: gene expression by RNA-seq

Increased expression (227):
PTPRH, ABI3BP, TMPRSS4, VWA3A, CASP4, GRIN3B, ALOX15B, SSTR1, C7, TMPRSS11F, GLIPR1L2, GAL3ST2, DPF3, PCDHB10, TMPRSS15, SLC38A8, C1orf105, FAIM2, CPHXL2, PCDHB9, FOXA2, CLEC14A, FOXA1, SPINK13, CLCNKA,
UGT1A8, CPLX4, BTC, C2orf78, CPED1, GYS2, PLVAP, COX4I2, UTS2, COL20A1, ENTHD1, RLBP1, SOX18, ALPK2, ACVRL1, LCN12, S100A2, RFPL3, DEFB106B, OTUD6A, HAS1, MYCT1, GPR21, OR10A2, PGBDF,
CASP5, OC90, PCDHGB3, SMO, OSR2, ASB17, TMEM217, ZNF436, LY6S, ST6GALNAC1, ST6GALNAC2, ALX4, OTOR, DPP6, PDC, ZNF729, OR1C1, TMEM40, DDC, IRAG2, PRR20G, FAM240A, CIMAP1B, RHEX, MINDY4B,
GASK1B, CCDC9B, H1-6, SPMIP9, RAB36, SPATA25, ABCA9, KLRF1, KLRF2, OVOL3, ULBP1, PTP4A1, SLC22A25, ANXA10, CHRD, CLDN5, MYOT, RASAL3, FBXO28, MOV10L1, ABCB11, WNT9B, IL1R1, IL1R2, VCX3B,
NR0B1, SPDYC, ACOT4, KCNU1, MYF6, AQP8, CRYBB2, CYP1A1, BPI, ERICH6B, OAZ3, CBX8, SNX30, FAM209A, C11orf97, BTNL2, GNA15, AKR1B15, RSAD2, SRRM5, CNTF, GPR12, UBQLNL, KCNS1, NPFFR1,
C22orf42, COX7B2, SOD2, GDPD3, LYZ, CLEC1A, TSPAN19, SERPINB5, FKBP1C, SYT5, CFI, CFH, MORN5, ANKRD53, PDZRN4, PATE4, CHRNA6, DROSHA, SVOP, TBX1, CHIT1, SPEF1, ITGB7, FATE1, MAGEB17,
VWC2L, NUTM2B, AMER2, ACTR3C, POPDC2, RNF224, MLC1, MMP10, KCNH3, ASAH2, CA5A, DBX2, NLRP9, GPR50, HOXB2, G6PC2, PSD2, R3HDML, PDCD1, SLFN12L, AREG, CBFA2T3, VPREB3, WFDC10A, SIPA1L1,
DENND2B, BEAN1, ESRP1, CNIH3, WRAP53, TXLNG, STRADA, TMEM177, RGP1, ITGA10, CORT, HTR1F, LRRC38, ACSL5, TVP23B, STAMBPL1, UPK1A, C11orf16, GRHPR, PPM1K, RNF145, GUCY2F, MIX23, ROBO3, TADA2A,
GRM4, IFI6, SS18L1, PRDM2, TTI2, ANKRD45, ROBO2, SEMA6A, EIF1AD, BRCC3, ZIC5, MCCC2, GALR1, ATXN7L2, NAPEPLD, ALG2, ANLN, ANKMY2, CKS1B, CHD2, NLGN1, ADAMTS6, ZNF718, ZNF136, XNDC1N,
ZC3HAV1L, ANKRD13B

Decreased expression (98):
RNASEH2B, HEATR5B, POM121L2, LSMEM1, PON3, PTX3, PTK6, ARHGDIG, PRR22, BRMS1, NRSN1, IL16, MST1R, LRRC31, ZNF296, LTB, PARD6B, COL15A1, FAM43A, EDAR, VIM, AZGP1, RPS21-DT, TLR5, SPDYE17,
SPAG4, KLHL31, TAS1R1, GC, ALOXE3, IGFBP7, SLC2A9, C6orf163, MAMDC4, UBA5, ABTB1, MCHR1, PAG1, CHRNA4, ESPNL, ENKUR, OR52N2, LRIG1, HSPB8, NPY, IREB2, LYRM4, ZNF723, ELOC, CPTP,
DUSP26, KDELR1, VCP, ZNF530, PPDPF, KHDC4, BRD3, NEMP2, PYGL, ANGEL2, IGF2BP2, PRTG, ESCO2, MSMO1, CCDC186, HNRNPDL, CYB561D1, SERTAD4, GARNL3, VSTM5, CCDC22, KIAA0232, CNN3, FKBP11, ARFGAP2,
ITM2B, APRT, LIPH, CUL3, SNRPE, UBA3, SLA, PSMD8, CALM1, SLC10A1, TWF2, CA3, SELENOK, FAM194C, KCNJ3, ASH2L, ARSD, SPATA2L, ZSCAN22, KDELR3, GALNT8, FBXL6, SUGP1
